CPC013 NEU 24H-trichostatin a-10.0
Homo sapiens, Enrichr library LINCS L1000 Chem Pert

Set type: genes differentially expressed after treatment with a drug or compound
Resource: https://clue.io/

Up-regulated or higher (103):
- CPE (carboxypeptidase E)
- ABCA5 (ATP binding cassette subfamily A member 5)
- HSPH1 (heat shock protein family H (Hsp110) member 1)
- CPNE3 (copine 3)
- COPZ1 (coat protein complex I subunit zeta 1)
- DNASE2 (deoxyribonuclease 2, lysosomal)
- ACAA2 (acetyl-CoA acyltransferase 2)
- CYP2A7 (cytochrome P450 family 2 subfamily A member 7)
- CEP57 (centrosomal protein 57)
- VAMP2 (vesicle associated membrane protein 2)
- CDKN2A (cyclin dependent kinase inhibitor 2A)
- CLOCK (clock circadian regulator)
- CCNA1 (cyclin A1)
- RAB11FIP2 (RAB11 family interacting protein 2)
- BAP1 (BRCA1 associated deubiquitinase 1)
- ACAT2 (acetyl-CoA acetyltransferase 2)
- ASMTL (acetylserotonin O-methyltransferase like)
- ADM (adrenomedullin)
- ANGPT1 (angiopoietin 1)
- DENR (density regulated re-initiation and release factor)
- NOL3 (nucleolar protein 3)
- CCDC33 (coiled-coil domain containing 33)
- CMPK1 (cytidine/uridine monophosphate kinase 1)
- ARSD (arylsulfatase D)
- C1QB (complement C1q B chain)
- CA5BP1 (carbonic anhydrase 5B pseudogene 1)
- PIN1 (peptidylprolyl cis/trans isomerase, NIMA-interacting 1)
- BHMT2 (betaine--homocysteine S-methyltransferase 2)
- CTSS (cathepsin S)
- KYAT3 (kynurenine aminotransferase 3)
- CEP97 (centrosomal protein 97)
- IKBKB (inhibitor of nuclear factor kappa B kinase subunit beta)
- CIB2 (calcium and integrin binding family member 2)
- BZW1 (basic leucine zipper and W2 domains 1)
- MINDY1 (MINDY lysine 48 deubiquitinase 1)
- ASB4 (ankyrin repeat and SOCS box containing 4)
- NR0B1 (nuclear receptor subfamily 0 group B member 1)
- DTL (denticleless E3 ubiquitin protein ligase adapter)
- SPX (spexin hormone)
- RRN3 (RNA polymerase I transcription factor RRN3)
- ALOX5AP (arachidonate 5-lipoxygenase activating protein)
- CD44 (CD44 molecule (IN blood group))
- CREB3L1 (cAMP responsive element binding protein 3 like 1)
- PIK3CA (phosphatidylinositol-4,5-bisphosphate 3-kinase catalytic subunit alpha)
- ALDH7A1 (aldehyde dehydrogenase 7 family member A1)
- NFKB2 (nuclear factor kappa B subunit 2)
- UTP14A (UTP14A small subunit processome component)
- CHD9 (chromodomain helicase DNA binding protein 9)
- ECEL1 (endothelin converting enzyme like 1)
- CCHCR1 (coiled-coil alpha-helical rod protein 1)
- CGREF1 (cell growth regulator with EF-hand domain 1)
- EPHA3 (EPH receptor A3)
- CALM1 (calmodulin 1)
- ATN1 (atrophin 1)
- LETM1 (leucine zipper and EF-hand containing transmembrane protein 1)
- MAP3K4 (mitogen-activated protein kinase kinase kinase 4)
- ARL4C (ARF like GTPase 4C)
- CCDC40 (coiled-coil domain 40 molecular ruler complex subunit)
- C9ORF38
- SCP2 (sterol carrier protein 2)
- CDV3 (CDV3 homolog)
- ELP4 (elongator acetyltransferase complex subunit 4)
- CFLAR (CASP8 and FADD like apoptosis regulator)
- NFE2L2 (NFE2 like bZIP transcription factor 2)
- CLASP2 (cytoplasmic linker associated protein 2)
- ITCH (itchy E3 ubiquitin protein ligase)
- CRYGC (crystallin gamma C)
- SLC25A14 (solute carrier family 25 member 14)
- C1QA (complement C1q A chain)
- CHI3L1 (chitinase 3 like 1)
- CDK10 (cyclin dependent kinase 10)
- ASIC2 (acid sensing ion channel subunit 2)
- BMP7 (bone morphogenetic protein 7)
- ADAM17 (ADAM metallopeptidase domain 17)
- KDM5A (lysine demethylase 5A)
- EDA (ectodysplasin A)
- PIK3R3 (phosphoinositide-3-kinase regulatory subunit 3)
- GOLGA1 (golgin A1)
- CMTM6 (CKLF like MARVEL transmembrane domain containing 6)
- FRS2 (fibroblast growth factor receptor substrate 2)
- BEST2 (bestrophin 2)
- MTF2 (metal response element binding transcription factor 2)
- ARIH2 (ariadne RBR E3 ubiquitin protein ligase 2)
- CMA1 (chymase 1)
- AKAP9 (A-kinase anchoring protein 9)
- CAPN10 (calpain 10)
- FBXO24 (F-box protein 24)
- ATP6V0E1 (ATPase H+ transporting V0 subunit e1)
- SMC1A (structural maintenance of chromosomes 1A)
- LHCGR (luteinizing hormone/choriogonadotropin receptor)
- HERC6 (HECT and RLD domain containing E3 ubiquitin protein ligase family member 6)
- ZNF586 (zinc finger protein 586)
- IGHM (immunoglobulin heavy constant mu)
- INSIG1 (insulin induced gene 1)
- ATP2B2 (ATPase plasma membrane Ca2+ transporting 2)
- ATG9A (autophagy related 9A)
- HMCES (5-hydroxymethylcytosine binding, ES cell specific)
- GRTP1 (growth hormone regulated TBC protein 1)
- CHMP6 (charged multivesicular body protein 6)
- CDC40 (cell division cycle 40)
- GJB5 (gap junction protein beta 5)
- CACNA1D (calcium voltage-gated channel subunit alpha1 D)
- HPRT1 (hypoxanthine phosphoribosyltransferase 1)

Down-regulated or lower (124):
- AASDHPPT (aminoadipate-semialdehyde dehydrogenase-phosphopantetheinyl transferase)
- ABCE1 (ATP binding cassette subfamily E member 1)
- ABHD2 (abhydrolase domain containing 2, acylglycerol lipase)
- ABI2 (abl interactor 2)
- ADA (adenosine deaminase)
- ADARB1 (adenosine deaminase RNA specific B1)
- ADCK2 (aarF domain containing kinase 2)
- ADD3 (adducin 3)
- ADK (adenosine kinase)
- ADSL (adenylosuccinate lyase)
- AICDA (activation induced cytidine deaminase)
- AK2 (adenylate kinase 2)
- ALDH3A2 (aldehyde dehydrogenase 3 family member A2)
- AMOT (angiomotin)
- ANAPC5 (anaphase promoting complex subunit 5)
- ANK1 (ankyrin 1)
- API5 (apoptosis inhibitor 5)
- APLNR (apelin receptor)
- ARHGAP19 (Rho GTPase activating protein 19)
- ARHGAP32 (Rho GTPase activating protein 32)
- ARHGAP33 (Rho GTPase activating protein 33)
- ASCL1 (achaete-scute family bHLH transcription factor 1)
- ATG13 (autophagy related 13)
- ATP2A3 (ATPase sarcoplasmic/endoplasmic reticulum Ca2+ transporting 3)
- ATP6V0C (ATPase H+ transporting V0 subunit c)
- ATXN1 (ataxin 1)
- BEX4 (brain expressed X-linked 4)
- BHLHE40 (basic helix-loop-helix family member e40)
- BMP4 (bone morphogenetic protein 4)
- BORA (BORA aurora kinase A activator)
- BPHL (biphenyl hydrolase like)
- CACYBP (calcyclin binding protein)
- CALU (calumenin)
- CALY (calcyon neuron specific vesicular protein)
- CAND2 (cullin associated and neddylation dissociated 2 (putative))
- CASC3 (CASC3 exon junction complex subunit)
- CASP1 (caspase 1)
- CBFA2T2 (CBFA2/RUNX1 partner transcriptional co-repressor 2)
- CCL17 (C-C motif chemokine ligand 17)
- CD81 (CD81 molecule)
- CDK5RAP3 (CDK5 regulatory subunit associated protein 3)
- CFLAR (CASP8 and FADD like apoptosis regulator)
- CHML (CHM like Rab escort protein)
- CLCNKB (chloride voltage-gated channel Kb)
- CLEC7A (C-type lectin domain containing 7A)
- CLINT1 (clathrin interactor 1)
- CLN3 (CLN3 lysosomal/endosomal transmembrane protein, battenin)
- CLN5 (CLN5 lysosomal BMP synthase)
- CLTB (clathrin light chain B)
- CREB1 (cAMP responsive element binding protein 1)
- CRISP3 (cysteine rich secretory protein 3)
- CRK (CRK proto-oncogene, adaptor protein)
- CSGALNACT2 (chondroitin sulfate N-acetylgalactosaminyltransferase 2)
- CTTN (cortactin)
- CUL9 (cullin 9)
- CWH43 (cell wall biogenesis 43 C-terminal homolog)
- CYTH2 (cytohesin 2)
- DCAF11 (DDB1 and CUL4 associated factor 11)
- DCAF6 (DDB1 and CUL4 associated factor 6)
- DMD (dystrophin)
- DNAH9 (dynein axonemal heavy chain 9)
- DPT (dermatopontin)
- EIF3M (eukaryotic translation initiation factor 3 subunit M)
- EIF5A (eukaryotic translation initiation factor 5A)
- EMX1 (empty spiracles homeobox 1)
- EP300 (EP300 lysine acetyltransferase)
- FASTKD1 (FASTK mitochondrial RNA regulator 1)
- FBLN1 (fibulin 1)
- FOXD2 (forkhead box D2)
- GABRR2 (gamma-aminobutyric acid type A receptor subunit rho2)
- GAPDH (glyceraldehyde-3-phosphate dehydrogenase)
- GFPT1 (glutamine--fructose-6-phosphate transaminase 1)
- GPAA1 (glycosylphosphatidylinositol anchor attachment 1)
- GPRASP3 (G protein-coupled receptor associated sorting protein family member 3)
- GYG2 (glycogenin 2)
- HBB (hemoglobin subunit beta)
- HFE (homeostatic iron regulator)
- HNRNPA3 (heterogeneous nuclear ribonucleoprotein A3)
- HNRNPL (heterogeneous nuclear ribonucleoprotein L)
- HTR2C (5-hydroxytryptamine receptor 2C)
- ID4 (inhibitor of DNA binding 4)
- IER3IP1 (immediate early response 3 interacting protein 1)
- IFNW1 (interferon omega 1)
- ILK (integrin linked kinase)
- IQCH (IQ motif containing H)
- ITGBL1 (integrin subunit beta like 1)
- ITIH4 (inter-alpha-trypsin inhibitor heavy chain 4)
- KCNA6 (potassium voltage-gated channel subfamily A member 6)
- KLF3-AS1 (KLF3 antisense RNA 1)
- L1CAM (L1 cell adhesion molecule)
- L1TD1 (LINE1 type transposase domain containing 1)
- MFNG (MFNG O-fucosylpeptide 3-beta-N-acetylglucosaminyltransferase)
- MTFR1 (mitochondrial fission regulator 1)
- MYO10 (myosin X)
- NAV2 (neuron navigator 2)
- NOX4 (NADPH oxidase 4)
- NPAS2 (neuronal PAS domain protein 2)
- NR2E3 (nuclear receptor subfamily 2 group E member 3)
- NRG1 (neuregulin 1)
- NRIP2 (nuclear receptor interacting protein 2)
- PAH (phenylalanine hydroxylase)
- PATZ1 (POZ/BTB and AT hook containing zinc finger 1)
- PPIB (peptidylprolyl isomerase B)
- PPIC (peptidylprolyl isomerase C)
- PPID (peptidylprolyl isomerase D)
- PTPN13 (protein tyrosine phosphatase non-receptor type 13)
- PTPRO (protein tyrosine phosphatase receptor type O)
- PVR (PVR cell adhesion molecule)
- RPL39L (ribosomal protein L39 like)
- SGF29 (SAGA complex associated factor 29)
- SRC (SRC proto-oncogene, non-receptor tyrosine kinase)
- STAMBP (STAM binding protein)
- SUV39H1 (SUV39H1 histone lysine methyltransferase)
- TAF6 (TATA-box binding protein associated factor 6)
- TAPT1 (transmembrane anterior posterior transformation 1)
- TCF12 (transcription factor 12)
- TCF3 (transcription factor 3)
- TM2D3 (TM2 domain containing 3)
- TMPRSS3 (transmembrane serine protease 3)
- TSSK2 (testis specific serine kinase 2)
- UCP3 (uncoupling protein 3)
- VIPAS39 (VPS33B interacting protein, apical-basolateral polarity regulator, spe-39 homolog)
- YRDC (yrdC N6-threonylcarbamoyltransferase domain containing)
- ZCCHC24 (zinc finger CCHC-type containing 24)
